Carbon Tetrachloride-1175 mg/kg in Corn Oil-Rat-Kidney-3d
Rattus norvegicus, Enrichr library DrugMatrix

Set type: genes differentially expressed in rat or human cells and tissues after a compound
Resource: https://ntp.niehs.nih.gov/drugmatrix/

Up-regulated or higher (271):
Aadat, Abhd14a, Abhd8, Abt1, Acaa2, Acadl, Acyp1, Adra1b, Akr7a3, Amfr, Ankrd13c, Anxa1, Apoo, Araf, Arl2bp, Asic3, Atp5mc3, Atp6v0b, Atp6v1f, B3GNT1, Baat, Banf1, Bbs2, Bckdhb, Bdh2,
Btf3, C18h18orf32, C1qc, C2cd5, Ca3, Cbr4, Ccl6, Ccng1, Ccr5, Cdkn1c, Cdo1, Cebpd, Chmp5, Chmp6, Churc1, Ciao2b, Cisd1, Clcnka, Clns1a, Cnn3, Cnppd1, Cope, Cox14, Cp, Cpt1a,
Crb3, Cstb, Ctsf, Ctsh, Ctsl, Cyb5a, Cyp1a1, Dapk1, Dcn, Ddi2, Ddit4l, Decr1, Depp1, Derl1, Dis3l, Dnajb9, Dnajc8, Dpm2, Dpys, Dync1i2, Eef1b2, Emc3, Emcn, Erlin1, Faap24,
Fam180a, Fkbp11, Fxyd2, Gbe1, Gc, Gchfr, Gclm, Ghdc, Gk, Glyatl2, Gng13, Gnmt, Gnpnat1, Gpx3, Grpel1, Gsta3, Gstp1, Gucy1b2, Guk1, H1f0, Hacl1, Hadh, Herpud1, HIAT1, Hrk,
Hspa8, Hspe1, Ibsp, Immt, Inmt, Irf2bpl, Katnbl1, Kcna2, Kgd4, Klf9, Kmt5a, Lage3, Lamtor2, Lgals8, Lhpp, LOC494529, LOC690109, Loxl1, Lrrc42, Ltap1, Lyplal1, Macrod1, Manf, Mat2b, Mcrip2,
Mepce, Mgat3, Mgp, Mrpl15, Mrpl53, Mrpl9, Mrps30, Mrps33, Mrps5, Mrps7, Mtch2, Mtmr11, Ncbp1, Ndufa10l1, Ndufa3, Ndufb11, Ndufb8, Nme2, Nprl2, Nr1h4, Nupr1, Odc1, Osgin1, Pabir1, Pacc1,
Pacsin2, Pccb, Pdlim4, Per1, Pex5, Pfdn1, Pfdn5, Pgap6, Pklr, Plpbp, Pnrc2, Polr2g, Ppp1r1a, Ppp1r1b, Psat1, Psma6, Psmb4, Psmb7, Psmd6, Psme1, Ptpn7, Rab29, Rai14, Rarres2, Rbis,
Ren, Rfc1, RGD1561181, RGD1565157, Rhoc, Rin2, Rita1, Rnf19a, Rpl10, Rpl13a, Rpl23, Rpl32, Rpl35a, Rpl6, Rps10, Rps17, Rps20, Rps3a, Rps8, Rrp7a, Rwdd4, S100a16, Sae1, Sars1, Sdf2l1,
Selenof, Selenoh, Sert1, Shmt2, Slc25a25, Slc25a33, Slc39a13, Slc45a3, Slpi, Smad5, Smim14, Snn, Snrpel1, Spcs3, Spon2, Srsf5, St3gal6, Stn1, Stt3b, Stx7, Sub1, Sult1c2a, Swi5, Tacr1, Tbca,
Timm10, Timm21, Timm8a1, Tln2, Tmed7, Tmed9, Tmem11, Tmem116, Tmem147, Tmem176a, Tmem205, Tmem223, Tmem252, Tmem256, Tmem50a, Tmlhe, Tmub1, Tnf, Tomm34, Trap1, Trappc2, Trmt2a, Tsc22d2, Tsc22d3, Tsku,
Txn1, Txndc12, Txnip, Tyrobp, Ube2b, Ubl3, Ugdh, Uqcc2, Uqcrc2, Urod, Use1, Usp2, Vps51, Wls, Xpo1, Yipf5, Yrdc, Ywhah, Zfand6, Zfp746, Zfx

Down-regulated or lower (329):
Abhd14b, Acadm, Acox1, Acsl4, Acsm2, Acta2, Acy1, Adi1, Adss2, Agxt2, Aif1, Ak3, Akr1a1, Alas2, Aldh3a2, Ankrd10, Anpep, Ap2m1, Apcs, Apoe, Atp1b1, Atp5f1a, Atp5f1c, Atp5f1d, Atp5mc1,
Atp5mc2, Atp5mf, Atp5pb, Atp5po, Atp6v1c1, Atrnl1, Bckdk, Bex3, Bri3, Bsg, C13h1orf115, Calb1, Calm3, Calml4, Camk2n1, Canx, Cbs, Cbx6, Ccdc47, Cd63, Cd74, Ces1c, Cfl1, Chd4, Cisd3,
Clpx, Cltc, Cltrn, Cmpk1, Cnot2, Coa5, Cog2, Col18a1, Col4a1, Col6a3, Comt, Copb2, Coprs, Cotl1, Cox5a, Cpsf4, Crat, Crtap, Crym, Cryz, Ctbp1, Ctdsp1, Ctsc, Ctsd, Cubn,
Cx3cl1, Cxcl12, Cxxc5, Cycs, Dcxr, Ddc, Defb1, Degs1, Dek, Dgkg, Dhrs3, Dio1, Dmgdh, Dpp4, Dpp7, Dstn, Dusp3, Eci3, Eef2, Egf, Ehd1, Eif4g2, Eif5, Enpep, Epcam,
Ephx2, Eps8l2, Espn, Ezr, Fads1, Fahd2a, Fbp1, Fbxl5, Fbxw11, Fbxw5, Fibp, Fmo1, Fmo3, Fos, Fth1, Furin, G6pc1, Gal, Galnt11, Gatad1, Gatm, Gclc, Gdi2, Ggh, Glb1,
Glmp, Glod5, Glul, Gnb1, Gnptg, Grhpr, Grn, Gsr, Gsta2, Hand1, Hao2, Hexa, Hmga2, Hmgn1, Hnrnpk, Hp1bp3, Hsbp1, Hsd11b2, Hspa5, Htra1, Iah1, Id3, Idh3g, Igfbp5, Igsf11,
Itm2c, Khk, Kiaa1191, Klk1b3, Pnp, Krt7, Lamp1, Laptm4b, Ldhal1, Ldhb, LOC100125365, LOC302085, LOC685548, Lrp2, Lrpap1, Lsm10, Ltbp4, Map3k12, Mbd3, Me1, Mgll, Mgst1, Mif, Mpc1, Mpp1,
Mpst, Mrfap1, Mrpl28, Mrps23, Msmo1, Msrb1, Mxd4, Myh9, Nat8f3, Ndrg1, Ndufa5, Ndufb10, Nedd4, Nherf1, Ninj1, Nit1, Nit2, Nlgn2, Npm1, Nr2f6, Nrep, Nudt4, Oxa1l, P4hb, Pah,
Palm2akap2, Pcbp1, Pck1, Pdcd6ip, Pdk2, Pgam1, Pgk1, Pgrmc1, Plac8, Plbd2, Plekha1, Plekhb2, Pllp, Popdc2, Ppp1cc, Ppp2r1b, Prc1, Prdx1, Prmt2ip, Proc, Prodh2, Prph, Prpsap2, Prxl2b, Psma1,
Psmd4, Psph, PTHR1, Ptprj, Pts, Pttg1ip, Pyroxd2, Rab11a, Rab11b, Rab3ip, Raly, Rbm8a, Retsat, Rexo2, RGD1564906, RGD1565889, Rhcg, Rida, Rnasek, Rnf10, Rnf128, Rnf5, Rpl10a, Rpl29, Rpsa,
Rtl8a, Rybp, Samm50, Sar1b, Scamp2, Sdcbp, Sdhb, Selenop, Sephs1, Sephs2, Septin4, Sesn1, Sf3b2, Sgta, Slc16a1, Slc17a5, Slc19a1, Slc22a1, Slc22a12, Slc22a18, Slc22a2, Slc22a5, Slc25a10, Slc25a3, Slc27a2,
Slc29a3, Slc37a4, Slc3a1, Slc3a2, Slc4a4, Slc6a8, Slc7a7, Slc7a9, Smco4, Snx3, Snx6, Sparc, Spats2, Spp1, Spp2, Sptbn1, Stmn1, Suclg1, Sumo3, Supt16h, Tff3, Tgm2, Thnsl2, Tln1, Tmbim6,
Tmed10, Tmed2, Tmem14c, Tmem150a, Tmem51, Tns1, Tollip, Tpcn1, Tpm4, Tpp1, Tpt1, Trappc13, Trim28, Tsc22d1, Tst, Tuba1b, Tubb4b, Tubb5, Uap1l1, Ubqln1, Upb1, Uqcrh, Vdac2, Wbp2, Xylb,
Ybx1, Zdhhc16, Zfp36l1, Zfp469
